LJP006 A549 24H-AZD-8055-10
Homo sapiens, Enrichr library LINCS L1000 Chem Pert

Set type: genes differentially expressed after treatment with a drug or compound
Resource: https://clue.io/

Up-regulated or higher (123):
- ABCA1 (ATP binding cassette subfamily A member 1)
- ABCC3 (ATP binding cassette subfamily C member 3)
- ABCG1 (ATP binding cassette subfamily G member 1)
- AMDHD2 (amidohydrolase domain containing 2)
- AMIGO2 (adhesion molecule with Ig like domain 2)
- ANXA4 (annexin A4)
- ASAH1 (N-acylsphingosine amidohydrolase 1)
- ATP9A (ATPase phospholipid transporting 9A)
- AXL (AXL receptor tyrosine kinase)
- BCAS1 (brain enriched myelin associated protein 1)
- BEX3 (brain expressed X-linked 3)
- BIRC3 (baculoviral IAP repeat containing 3)
- BTG1 (BTG anti-proliferation factor 1)
- C1QA (complement C1q A chain)
- C1QB (complement C1q B chain)
- CAMK2N1 (calcium/calmodulin dependent protein kinase II inhibitor 1)
- CAPN2 (calpain 2)
- CAST (calpastatin)
- CAV2 (caveolin 2)
- CCNG2 (cyclin G2)
- CD163 (CD163 molecule)
- CEBPA (CCAAT enhancer binding protein alpha)
- CIRBP (cold inducible RNA binding protein)
- CST1 (cystatin SN)
- DCLK1 (doublecortin like kinase 1)
- DDX17 (DEAD-box helicase 17)
- DKK3 (dickkopf Wnt signaling pathway inhibitor 3)
- DNAJB2 (DnaJ heat shock protein family (Hsp40) member B2)
- DNAJC6 (DnaJ heat shock protein family (Hsp40) member C6)
- DOCK9 (dedicator of cytokinesis 9)
- DUSP4 (dual specificity phosphatase 4)
- DYSF (dysferlin)
- EFEMP1 (EGF-like fibulin extracellular matrix protein 1)
- EGFR (epidermal growth factor receptor)
- ENC1 (ectodermal-neural cortex 1)
- EPAS1 (endothelial PAS domain protein 1)
- F13A1 (coagulation factor XIII A chain)
- F8 (coagulation factor VIII)
- FABP3 (fatty acid binding protein 3)
- FLRT3 (fibronectin leucine rich transmembrane protein 3)
- FSTL3 (follistatin like 3)
- GAB2 (GRB2 associated binding protein 2)
- GALC (galactosylceramidase)
- GPNMB (glycoprotein nmb)
- GRN (granulin precursor)
- GSN (gelsolin)
- HERC6 (HECT and RLD domain containing E3 ubiquitin protein ligase family member 6)
- HLA-E (major histocompatibility complex, class I, E)
- IDS (iduronate 2-sulfatase)
- IFI44L (interferon induced protein 44 like)
- IFI6 (interferon alpha inducible protein 6)
- IFIH1 (interferon induced with helicase C domain 1)
- IFIT3 (interferon induced protein with tetratricopeptide repeats 3)
- IGF1R (insulin like growth factor 1 receptor)
- IGF2R (insulin like growth factor 2 receptor)
- IL18 (interleukin 18)
- IRS2 (insulin receptor substrate 2)
- ISG15 (ISG15 ubiquitin like modifier)
- ITGA6 (integrin subunit alpha 6)
- ITGAM (integrin subunit alpha M)
- JAG1 (jagged canonical Notch ligand 1)
- KIFAP3 (kinesin associated protein 3)
- KLF6 (KLF transcription factor 6)
- KRT7 (keratin 7)
- LGALS3 (galectin 3)
- LGALS8 (galectin 8)
- LTBP1 (latent transforming growth factor beta binding protein 1)
- LXN (latexin)
- MAF (MAF bZIP transcription factor)
- MAFF (MAF bZIP transcription factor F)
- MAP1B (microtubule associated protein 1B)
- MARCKS (myristoylated alanine rich protein kinase C substrate)
- MAST4 (microtubule associated serine/threonine kinase family member 4)
- MET (MET proto-oncogene, receptor tyrosine kinase)
- MGAT4B (alpha-1,3-mannosyl-glycoprotein 4-beta-N-acetylglucosaminyltransferase B)
- MGLL (monoglyceride lipase)
- MPDZ (multiple PDZ domain crumbs cell polarity complex component)
- MTSS1 (MTSS I-BAR domain containing 1)
- MXI1 (MAX interactor 1, dimerization protein)
- N4BP2L1 (NEDD4 binding protein 2 like 1)
- NAV2 (neuron navigator 2)
- NEBL (nebulette)
- NOTCH1 (notch receptor 1)
- NPC1 (NPC intracellular cholesterol transporter 1)
- NPIPA1 (nuclear pore complex interacting protein family member A1)
- NR4A2 (nuclear receptor subfamily 4 group A member 2)
- NT5E (5'-nucleotidase ecto)
- NUAK1 (NUAK family kinase 1)
- OPTN (optineurin)
- OSBPL1A (oxysterol binding protein like 1A)
- PAWR (pro-apoptotic WT1 regulator)
- PDGFC (platelet derived growth factor C)
- PDLIM5 (PDZ and LIM domain 5)
- PHYH (phytanoyl-CoA 2-hydroxylase)
- PKD1P1 (polycystin 1, transient receptor potential channel interacting pseudogene 1)
- PLAAT3 (phospholipase A and acyltransferase 3)
- PLEKHA5 (pleckstrin homology domain containing A5)
- PLPP3 (phospholipid phosphatase 3)
- PSAP (prosaposin)
- PTP4A1 (protein tyrosine phosphatase 4A1)
- RAB32 (RAB32, member RAS oncogene family)
- RAP2A (RAP2A, member of RAS oncogene family)
- RBKS (ribokinase)
- RELB (RELB proto-oncogene, NF-kB subunit)
- RPS11 (ribosomal protein S11)
- SCAMP1 (secretory carrier membrane protein 1)
- SERPINB1 (serpin family B member 1)
- SERPINE1 (serpin family E member 1)
- SLC14A1 (solute carrier family 14 member 1 (Kidd blood group))
- SLC16A6 (solute carrier family 16 member 6)
- SLC37A4 (solute carrier family 37 member 4)
- SMAD7 (SMAD family member 7)
- SPINT2 (serine peptidase inhibitor, Kunitz type 2)
- SPOCK1 (SPARC (osteonectin), cwcv and kazal like domains proteoglycan 1)
- SPTBN1 (spectrin beta, non-erythrocytic 1)
- STAB1 (stabilin 1)
- SULT1A1 (sulfotransferase family 1A member 1)
- SULT1C2 (sulfotransferase family 1C member 2)
- TIMP3 (TIMP metallopeptidase inhibitor 3)
- TP53 (tumor protein p53)
- TPP1 (tripeptidyl peptidase 1)
- VAT1 (vesicle amine transport 1)
- VDAC1 (voltage dependent anion channel 1)

Down-regulated or lower (157):
CHORDC1, GINS2, FCMR, BUB1, ASF1B, UGDH, ZWINT, PSPH, MCM3, COL1A2, CDC7, HMMR, GAS1, PRKCB, JPT1, CCNA2, MCM6, KIF11, NEK2, RAD54B, PCLAF, SKP2, DLGAP5, CEP15, MAD2L1,
RPA3, KIF14, HAT1, CDC6, CHEK2, USP1, SDC2, CDKN3, RAD51AP1, FKBP14, CDK2, KPNA2, KIF20A, LSM1, MREG, CDC20, YKT6, E2F8, KCNE4, BRCA1, LOXL1, GGCX, CENPU, PLK4, MELK,
CKS1B, CSRP2, EZH2, SDF2L1, GINS3, NPY1R, TMPO, UCHL1, LTF, RFC5, CDH3, TRIP13, NCAPG2, CXCL14, ATAD2, TFF3, SLC15A2, VAV3, PGC, CENPN, ORC6, PHGDH, TUBG1, LRRC59, MAP2K6,
VRK1, EBP, RNASEH2A, POLE2, SPARC, PRC1, CCL19, GGH, MFAP4, TCL1A, NES, MCM10, NUDT1, SUV39H1, KIF18B, PSMB3, DTL, SPC25, PYCR1, BIRC5, FKBP11, CCNF, TFDP1, LMNB1, UBE2S,
RRM2, KIF4A, HMGCS1, GSTM3, PROM1, TTK, TNC, STIL, MCAM, TMEM47, DHCR24, PBK, AURKA, CEP55, EXO1, PARP2, OIP5, GINS1, TSPAN13, MCM5, ITGB3BP, DBI, NCAPG, KRT5, EIF4EBP1,
NUP85, NQO1, FHL1, FANCI, TIMELESS, MYCBP, CCNB2, RPA2, ESR1, SNRPA1, CDK1, ASPM, CDC25A, RFC2, DSCC1, BCHE, PTTG1, RFC4, SHCBP1, TK1, MYBL2, RFC3, EMP2, FEN1, GTSE1,
STRA13, HSPA14, CKS2, SNRNP25, HJURP, UBE2C, S100A7
